Set: GSE149075_6_v_4_foxa2_mouse
Species: Mus musculus (genes given as human orthologs)
Database: Harmonizome dataset RummaGEO Gene Perturbation Signatures
Description: rna seq wt t09 liver age 8 12 weeks vs rna seq foxa2 ko gw4064 liver age 8 12 weeks (RummaGEO, )
Study: GSE149075
Link: https://rummageo.com/term-search?q=GSE149075
Set type: gene perturbation
Association: gene-gene perturbation associations by differential expression of genes across RNA-seq samples from NCBI GEO
Measurement: gene expression by RNA-seq

Increased expression (572):
ABCA2, ABCB11, ABCC5, ABCD2, ABHD2, ACBD3, ACSS3, ACVR2A, ADCK5, ADGRG2, ADGRL2, ADNP, AEBP2, AFF2, AFM, AFP, AIM2, AK4, ALB, ALG14, ALX4, AMDHD1, AMN, AMN1, AMOT,
ANKRD12, ANKRD44, ANXA5, AP1S3, APOC2, ARHGAP18, ARHGAP29, ARHGAP32, ARHGEF18, ARHGEF26, ARHGEF3, ARHGEF5, ARHGEF7, ARL15, ARL5C, ATF5, ATF7, ATF7IP, ATP1B2, ATP6V0E2, ATP8B1, ATRX, ATXN7L3B, AVPR1A, BAG4,
BBX, BCL10, BCOR, BICRAL, BMP2K, BMPR1A, BOD1L1, BPTF, BRD10, BRD4, BRMS1L, BTBD9, C18orf54, C20orf204, C2orf72, CA11, CABLES2, CACNG1, CADPS2, CAMK2B, CAPN10, CARD10, CARF, CARNS1, CASTOR2,
CBR1, CCDC120, CCDC88A, CCND1, CCNI, CCNYL1, CDCA7, CDCA8, CDH15, CDH17, CDHR4, CDK6, CEND1, CEP295, CERS6, CFH, CHD1L, CHD6, CHMP4C, CIMAP1B, CLN5, CNBD2, CNST, COG1, CORO7,
CP, CPEB2, CPEB4, CPSF1, CPT1C, CREM, CRIP2, CRLS1, CROT, CSPP1, CTDSPL, CTH, CTR9, CTSC, CXCL13, CYP19A1, CYP27B1, CYP39A1, CYP4X1, DDAH1, DDIAS, DENND1B, DENND5B, DESI2, DFFB,
DHRS9, DIDO1, DISC1, DLL1, DMXL1, DNAAF2, DNAH1, DPF1, DPH5, DPY19L4, DUS1L, DUSP3, DUSP4, DUSP6, DYNC1LI1, DYRK1A, DYRK3, ECM2, ECT2L, EDN1, EGR1, EID2B, ELMO1, ELOVL7, EML4,
EPB41L4A, EPHA1, EPPK1, ERO1B, EVA1A, EVC2, EXOC8, EXT1, FAM181B, FAM241A, FAM81A, FAR2, FAT1, FBXO11, FCHO2, FETUB, FGF21, FIGN, FMNL2, FMO2, FMO3, FMO4, FOXR1, FRY, FRYL,
FUT8, GABRA2, GATA6, GATAD2B, GATD1, GBF1, GCNT2, GDAP2, GEMIN4, GFRA4, GIT2, GLCCI1, GLTPD2, GLYCTK, GM2A, GNRHR, GP1BB, GPATCH3, GPR27, GPRC5C, GRAMD1C, GRB14, GRHL1, GRIA4, GRK4,
GSDME, GUCD1, GXYLT2, H6PD, HAL, HASPIN, HCAR2, HEBP2, HELZ2, HHIP, HHIPL2, HIF3A, HMGA1, HSD17B2, HYKK, IFNGR1, IGF1, IGF2BP2, IL15RA, IL1R1, IL22RA1, IL2RA, IL4R, INAVA, INHBA,
INHBE, INSIG2, INSL3, IRAK1BP1, IRF1, ITGA5, ITGAV, ITIH2, IVNS1ABP, JADE2, KBTBD13, KBTBD7, KCNC1, KCNG3, KCNRG, KCP, KDELR1, KIF13B, KIF18A, KIF21A, KIF2A, KLF9, KMO, LACC1, LAPTM4B,
LARS2, LCAT, LHX6, LIN7A, LPAR6, LPP, LRATD2, LRFN4, LRP1B, LRRC28, LSR, LY6E, MAD2L1BP, MAFA, MALT1, MAN1A2, MANBA, MAP3K2, MAP4K4, MAP7, MAPKAPK3, MARCKS, MARVELD2, MAT1A, MBLAC1,
MBOAT7, MCMBP, MCMDC2, MCU, MDFIC2, MDGA2, MED12, MEGF9, MIB1, MILR1, MMP14, MOB3B, MPPE1, MTMR11, MYH13, MYO10, MYO1C, MYO1E, MYO6, MYOM2, MYSM1, NAB2, NAF1, NANP, NCAPH,
NCK2, NEDD4L, NET1, NHSL3, NID1, NIPA2, NIPAL1, NIPBL, NOSTRIN, NRG1, NRIP1, NTNG2, NUDCD1, NUP155, NXF1, OGFRL1, ONECUT2, OR51F1, ORC3, OTUD7B, PABIR1, PALM3, PALMD, PALS2, PAQR3,
PAWR, PAXX, PCF11, PCGF6, PCSK5, PDE7A, PERP, PHF20, PHF20L1, PIAS1, PIGL, PITPNM1, PLAG1, PLD2, PLEKHA1, PLIN2, PLIN3, PLIN5, PLPP2, PLPP6, PLSCR2, PLXNB1, PNRC1, PNRC2, POGK,
POLE2, POLR3F, POPDC1, PPL, PPP1R3C, PPP2R2D, PRELID2, PRG4, PRKAB1, PRLR, PRPF19, PRRC2C, PRSS48, PTGDS, PTPN12, RAB23, RAB30, RAB32, RADX, RAP2C, RASGRP2, RASSF2, RB1, RBAK, RBFOX2,
RBM26, RBM44, RBM6, RECK, REST, RETN, RFX1, RFX5, RGS16, RHBDF1, RHOD, RHOU, RIF1, RNASE12, RNF103, RNF144A, RNF149, RNF168, RNF19A, RNF217, RNF225, ROCK1, RPAIN, RPS6KL1, RRBP1,
RRH, RSPH4A, RTKN, RTN4RL1, RYR2, S1PR1, SALL1, SAMD1, SAMD15, SATB2, SAV1, SCAMP2, SCML4, SCO2, SDC2, SECISBP2L, SELENOI, SEMA3B, SEMA4B, SETBP1, SFPQ, SGK3, SH2B2, SH3BGRL, SHCBP1,
SHFL, SHISA8, SHROOM2, SIAH1, SIRT1, SKI, SLC10A2, SLC12A3, SLC15A1, SLC16A1, SLC16A6, SLC17A3, SLC17A4, SLC19A1, SLC22A17, SLC25A15, SLC25A22, SLC25A32, SLC28A3, SLC2A2, SLC30A10, SLC35D2, SLC38A6, SLC41A2, SLC51B,
SLC7A11, SLC9B1, SLCO6A1, SMC2, SMC6, SMIM40, SMLR1, SMURF2, SNRPA, SNX16, SON, SOS2, SOWAHB, SOX12, SPATA7, SPECC1, SPPL3, SPRED1, SPTAN1, SRD5A3, SRGAP2, SSC5D, ST3GAL1, ST3GAL4, ST8SIA3,
STAT2, STAT5A, SULT1A1, SYNM, TACC1, TAF4, TAOK1, TARM1, TBC1D24, TBK1, TBL1XR1, TBP, TCF7L2, TEAD1, TENT5C, TERF2, TFCP2L1, THOC2, THRB, TIMELESS, TLCD4, TLE4, TLR1, TLR3, TM4SF4,
TMEM131, TMEM141, TMEM178B, TMEM217B, TMEM229A, TMEM54, TMEM71, TMEM72, TNFRSF12A, TOPBP1, TPR, TRIM13, TRIM2, TRIM67, TRMT9B, TRRAP, TSPAN14, TSTD1, TTPA, TTYH1, TUBB2A, TUBG1, TWF1, TYMP, UBA6,
UBASH3A, UBL3, UCN2, UGCG, UGT3A1, UNC119, UNC80, USP3, USP6NL, UTRN, VCPKMT, VLDLR, VPS18, VPS37D, VWCE, VXN, WAC, WASL, WDFY3, WDHD1, WDR82, WFDC13, WIPF3, WSB1, XBP1,
XIAP, XPNPEP2, XPO1, XTBD1, ZBTB10, ZBTB20, ZBTB25, ZC3HAV1, ZFC3H1, ZFHX2, ZFYVE16, ZMIZ2, ZNF24, ZNF280C, ZNF3, ZNF326, ZNF385A, ZNF488, ZNF518A, ZNF707, ZUP1, ZYX

Decreased expression (1017):
PPP5C, SLC20A2, POLD2, VPS37B, BAIAP2L1, RPL9, TTC32, PSMB9, DDX46, DIS3L2, FADS1, RPL23A, QDPR, LAMTOR5, HEBP1, ANGPT2, TMBIM1, SRI, GART, ADAMTS7, EPHX1, PSMA1, SAP18, MAP1LC3B, KLF12,
FYN, ABCC2, SELENOS, CLEC4G, GRB2, NAXE, PLEKHG3, DPY19L3, HDHD2, SPSB4, SPC24, GPX2, EHMT2, NCAPH2, NAA35, ZNHIT1, NDUFA9, EEF1D, DNAI1, CHMP6, WASHC2C, MSRB2, EIF5A, EPS8L1, ADAM11,
ADCYAP1, MRPL2, COQ7, POLR3G, ADI1, PPDPF, GATB, NUDT9, RPS19, ACSM5, FER, CCDC152, ADGRG4, CHID1, H2AC19, TMEM176A, TM7SF2, YBX3, AP2S1, RPL18, RPS28, DNAJC14, AURKAIP1, NPC1, CREG1,
EIF3I, MBD3, KMT5C, DAP3, UQCC3, MYLK, GOT2, RPS14, CYTH4, SLC15A4, GOLIM4, PTPA, MMUT, ARFGAP2, DENR, COQ2, HDAC10, CCT7, SUB1, PREP, AFG3L2, CDC37, TMEM176B, PFDN4, CAPN2,
SLC38A4, KIF13A, RHEB, MICU2, BMP1, MCFD2, SLMAP, NDUFS1, RPL5, RPL3, PAIP2B, GRTP1, SDF2, RHOT2, EPS8L2, CAPN8, AKR7A2, ALKBH7, ILK, GRPEL1, PSMA6, TMEM9, APMAP, PRPF8, PPIB,
CA12, CENPW, GTF2H5, AIFM1, CANT1, MMP15, PPP1R7, COQ10B, TBATA, BCL2L2, CHMP3, NINJ1, PARVG, ST6GALNAC6, NDUFS2, RPS9, RAB5IF, ANAPC13, OAZ2, SPAG7, ALAS1, SMARCC2, PRDX5, RBX1, ING5,
IVD, RCAN2, RPL15, TXNRD2, LCP1, EHD3, SNX9, GJB1, NADK, PSMD3, MRPL38, ALG5, TSPAN33, SERHL2, MTCH1, YIF1A, PHOSPHO1, AAMP, ARHGEF19, HAO1, PLG, SCP2, CNOT8, PPAT, TTC33,
GBA2, EEF1G, ATP5MC2, LTC4S, THNSL2, COMMD6, TNS3, TLCD2, EBNA1BP2, CMBL, NADSYN1, MTFP1, IDH3A, EIF2AK1, EHHADH, KLHL36, ST7L, BOP1, ACSF3, RMC1, PTPRF, CAPZB, SCAP, ACSL1, MAGT1,
MID1IP1, OS9, PHPT1, POR, ABAT, MRPS9, GTF3A, TRADD, SNX22, ULK4, SPOP, TMEM184C, STIP1, SORBS3, AKAP1, STARD7, ABCD4, GUCY2F, ACADL, SLC29A1, ZAN, GLT1D1, AGK, HSD3B7, KSR2,
LPCAT3, PSMD2, VPS26A, KCTD20, NCLN, RAD23A, ANP32A, COX6A1, GALM, PHB1, SLC2A1, GPR155, GOLGA7, UQCC1, RAB20, CHIC1, FOXA2, AHCY, PTGES, TTC17, MTO1, KXD1, UPP2, MPI, HSPA9,
C20orf144, GOT1, UEVLD, RPL6, NARS2, NR2C2AP, CPN1, NR2F6, ASRGL1, CALM2, C1D, JTB, MESP2, RNF123, DVL2, CCS, COQ9, EDEM1, PSMD13, ETFA, KCNN1, ACSM1, NUDC, TARBP2, ABTB3,
TMEM63B, DENND6B, TIGAR, BCKDHA, ATP6V1G1, BTF3, ADARB1, TEKTIP1, RPL27A, TPST1, ABHD4, SETD3, RPL8, EIF5B, LARP1, PIGK, MAP2K3, MTHFD1, RAB7A, MAP2K1, PLXNB2, ACBD5, ZNRF1, PFKFB1, MAP3K4,
MRPS27, SDHAF4, SLC35D1, HSPD1, ATG4D, SELENOT, TM2D2, GNA14, TIMM13, TUFM, YWHAG, ILRUN, ACAT1, RPL21, MRPL51, CADM4, PRPSAP1, TNPO2, HSPE1, CIMIP2A, TMC3, LRPAP1, VASH1, FAABTP, ANGPTL8,
ZRANB3, SLA2, RPL11, PDP2, PDHB, RPL22L1, PEX14, DNASE1L1, DLEC1, HOGA1, ACSL4, RPL31, COPS5, SKIC8, PPP2R5D, TBCB, ITPK1, MRPL14, ANTKMT, RPS4X, ELOF1, STAT6, DHX32, ABCG5, RPL14,
DIAPH1, LRAT, ALDH9A1, MGME1, CNBP, RNF141, DDC, RNF187, MAP3K13, FIG4, STRAP, METTL27, DARS2, ARF1, LDLR, TACO1, KLF10, TCIRG1, TLR5, ABCA1, SCLY, C5, MLXIPL, MASP2, HBS1L,
GLUL, NQO2, HSP90AB1, COMMD4, CPOX, TMED2, TRAPPC3, RPL10A, SF3B5, NDUFV1, SVIP, PSMC2, ARF5, CRAT, PI16, LRPPRC, AIFM3, SEC61G, LONP1, TPST2, FKTN, ANPEP, NUCLEOLIN, PFKM, RASA4,
KIAA0930, AGXT, CPSF4L, PCYT2, CD4, SELENOK, SGPP2, HSPBP1, CTTN, RPL29, HBEGF, ALDOC, MYH7B, MOXD1, USP50, HIVEP1, ABHD14A, KLC4, PPID, ARL6IP4, RPA1, MFN2, NCBP2, IDO2, NFS1,
ALDH3B1, MRPS12, PPIF, GSAP, TMEM184B, TST, STARD3NL, PDHX, POLR2E, MMP19, VKORC1, ECHDC1, RPS27A, RARB, BOLA2B, TMEM26, RPL13A, PDZRN3, SNRPN, SNAP47, CDCP1, NSA2, TRIR, ZDHHC14, PPCS,
NPHS1, PSMC1, DRC2, ALDH4A1, SARAF, CELA2A, SLC25A48, COG4, SGSM1, SLC6A5, PHYHD1, MCL1, LDB1, HDDC3, OTOA, UBAP1, BCL6B, ZDHHC18, ABCC4, TMEM63A, SLC1A5, NDUFB10, FLYWCH1, CLUH, TIMCC,
CIAO2A, MMP7, TTC38, SLC1A4, CDK5RAP2, CIB1, ADRB3, PEX11G, TAT, SEPHS2, NKIRAS2, SLC1A2, KLF15, LAP3, CFLAR, MPND, SYT1, PSMB5, NAT9, LSM4, TTC39C, ZFAND4, PRDX3, MYLIP, LDHAL6B,
GNPTG, KHDRBS3, CCDC91, LSS, RPS8, HS3ST6, LDHD, HES6, PAG1, SURF1, DDIT4, PTP4A3, PGAP2, PSMB1, FDX1, DOCK9, WWP2, APH1A, PM20D1, RPL17, COX11, FKBP8, USP5, TRAPPC4, KLHL5,
RPS3A, LENG1, RPS11, SLC22A4, UPB1, MRPL49, FOXJ2, PGAM1, RAB1B, ABCB6, TM9SF1, VSX1, GALNS, RPP25, ENSA, MORC3, NDUFA8, CNGB3, POLR2F, DOK5, NPLOC4, LRRC3, PPP6R2, EIF2B3, NFKBIA,
KIAA1671, PEPD, SACM1L, ACAA1, CTSD, SMIM17, NDUFA6, GFUS, UGDH, SARNP, SCRN2, EDEM2, MRPS33, DBNL, WARS2, LDAH, DDRGK1, PCCB, XYLB, CMTM8, TFIP11, URM1, RAMP2, PDK2, FASTK,
EMC10, GAS7, FAH, ACADVL, APOA1, BSG, LMAN2L, COLGALT1, PHB2, MFN1, DNASE2B, HYPK, HSD17B4, POLR3B, DLD, SEMA4G, HSD17B10, MTX1, DCLRE1A, SLC16A10, HPD, PRKCZ, OSTM1, NCBP2AS2, PARP10,
TPK1, C6, SMAGP, MAP2K5, SLC25A3, GINS1, DHRS7B, DLL4, CTSH, MICALL2, REN, ACADSB, GRIP2, CORO1B, BLNK, TOMM70, WDR46, MPZL3, CSNK1G2, RCBTB2, TGFBRAP1, HCLS1, YME1L1, CERT1, GNGT2,
MRPS23, ARHGAP26, RPLP0, DISP1, METTL23, PSMD12, COPS4, RHBDD2, COL27A1, RABAC1, OAF, EMC7, WHAMM, RMND1, WDR83, KPNB1, SFT2D2, SLC7A10, SHMT2, COLGALT2, GFM1, ENHO, ITPKB, SH2B1, BRD3,
RBBP4, DOCK6, CMIP, VPS37A, H2AJ, TMEM41B, CHMP1A, FAM89A, MDP1, HLCS, TMEFF2, P2RY1, ATP5F1B, IDH3B, SUPT4H1, TFAM, GSR, PSAP, CLDN3, SACK1F, AKR1A1, PSMD9, MRPL40, NUDT22, PLOD1,
STK16, SHMT1, DERL2, PRSS8, PAFAH2, PAK1IP1, PLEKHA6, SELENOH, ALG1, PSMB4, ISOC2, FHAD1, DPY19L1, IDH1, ERGIC3, GAS2L3, EMC2, TCAIM, IFT20, ACYP1, MTG1, DLG1, FMC1, PMPCA, KANK2,
DTD1, SMIM26, MRPL37, PMVK, MPV17L, VTCN1, SMAD6, SND1, CBR4, C12orf57, MPST, TMEM242, SMDT1, GNB1, ABCG8, NMT1, TOB1, MFSD12, SSBP3, GNB1L, KLHDC10, SLC25A42, ARHGAP42, INSC, RNF169,
DHRS1, NT5C, NABP2, CHN2, LANCL1, DACT1, PROZ, NR6A1, TMEM254, SLC25A23, DNLZ, WDR93, ACSL3, PPM1K, MBTPS1, DNAJA4, POLK, NDUFAF7, RPS19BP1, CYP7A1, PSMG1, TK1, ARHGAP35, ANKRD27, ECI1,
MFHAS1, PJA1, SLC26A1, RPL32, FAM234B, SOX11, SAMD14, CABYR, GPAT4, CPM, GPT2, NUDCD3, PSMD7, NAXD, TSC1, SLC67A1, BST2, BCKDHB, TXN2, RPL4, LETM1, EMG1, GABARAPL1, GADD45B, CORO2A,
PARK7, SIMC1, RHBG, GATD3, MSRA, MTHFSD, SLC44A1, UBE2U, DTNBP1, MFSD1, SYMPK, TSPAN31, PLCB1, GFM2, PYCR3, PI4K2B, LACTB2, FAM20C, ABHD18, PTGR2, FABP2, SLC35E3, DLG3, HFE, ALDH5A1,
RPL12, VAPB, COASY, P4HA2, DCAF11, CNPY2, RPL27, COQ5, TEX264, GLOD4, FAM110B, LAS1L, KMT5A, PCOLCE2, PLBD1, AP2M1, TMEM178A, NDUFS7, DGAT2, CLPP, BZW2, MRPL46, PMPCB, CYP26A1, HARS1,
OR52H1, CTSE, EBP, PIN1, TSNAX, DNAJB2, COL18A1, MMP25, ARFRP1, DYNLT4, CCT8, RPL23, TPMT, TTLL8, HGFAC, SLC25A38, MRPS5, GRIK2, BLMH, TMEM271, VCP, RPS15A, PPP1R16A, ADCK1, MICOS10,
NKX2-6, RBCK1, JMJD8, MYOM3, RPSA, SIL1, SCNN1A, UBE2L3, CAPN11, ABHD12, RPL13, APOOL, NES, POP5, RPS3, RPL35, ANKRD33B, FBXL5, USF3, ABCD1, PPP1R15B, MCM10, ZNF445, PPM1M, MACROH2A1,
CAPN12, EIF3M, PEX11B, ME3, POMP, GIPC1, HSBP1, CDK5RAP3, ALAS2, STIM1, LPCAT1, AZIN1, NOP53, ABCG1, CLDN5, DYNLL2, PFKL, HMGN5, GINM1, RPL35A, BRI3BP, NEDD8, POPDC2, KCNA2, PSMD5,
RPS23, MDM2, ASNS, AMPD1, TMEM259, PDE10A, SGTA, F7, STARD3, RPL18A, TPI1, CCT2, CD302, FDXR, HSD17B8, OOEP, MRPL28, STOML2, AHSA1, PEX6, RWDD1, TTC39B, CYP8B1, TXNL1, SIPA1L1,
TOM1L2, TMPRSS6, VDAC2, NHERF2, EIF3B, SPRING1, CARD19, TTC13, SLC25A37, CDC42BPB, PTK2B, FADS6, MPV17L2, SLC48A1, C16orf90, YIF1B, OGFOD2, LDLRAP1, MIMS2, ADH5, KCNN2, LONP2, PLA2G15, ACOX2, DYNC2LI1,
PEX5, TMEM135, ZNHIT6, PSMA5, SCRN3, PCYOX1, GIPC3, ACADM, STARD5, RNF145, CLCC1, HAGH, MIPEP, PPP2R1A, MORN2, TOMM40, PACSIN2, APOE, ATP6V1C1, WDFY2, UNC93B1, RAB8A, GOLM2, HACD3, DCAF12,
CLTA, CASP3, AGXT2, GCK, RPS7, ATF6B, MRTO4, MIGA2, SLC22A3, DHCR7, PSMD6, ECHS1, COPZ2, KREMEN1, AKT2, MRAP2, RAD23B, ELAC2, UACA, FOXC2, SNTB1, PLCB3, CYP27A1, NELFB, STARD10,
RGP1, AADAT, KANK1, MPP1, PPP1R37, MCCC1, RALBP1, GNA12, IKBKB, ACOT11, ALDH16A1, RACK1, KIF1C, PSMA3, SS18L2, MRPL23, GCDH
